Organism: Homo sapiens
Source: Enrichr library LINCS L1000 Chem Pert Consensus Sigs
Set type: genes differentially expressed after treatment with a drug or compound
Resource: https://maayanlab.cloud/sigcom-lincs/#/Download

Up-regulated or higher (244):
ADGRL2, AHCYL1, AK4, AKR1C1, AKR1C2, ALAS1, ALB, ALDH3B2, ALOX15B, ALOX5AP, AMIGO2, ANOS1, ANXA1, ANXA11, ANXA2, ANXA3, APOC1, ARG1, ATP10D, ATP2B4, ATP9A, AURKB, BCAM, BCAT1, BCL11A,
BCL2A1, BCL3, BEX3, BHLHE40, BLVRB, BNC2, BST2, BTG2, BUB1B, C7, CACNA2D2, CAV1, CCL20, CCL4, CD22, CD40, CD44, CD55, CDC42EP4, CDH3, CDK14, CFI, CHAC1, CHD9, CHI3L1,
CHIT1, CHL1, CHST1, CHST15, CHST2, CLC, CLEC2B, CLTB, CLU, COG7, COL4A5, CPE, CRABP2, CSF2RB, CTSE, CTSH, CXCL1, CXCL2, CXCL3, CXCL5, CXCL8, CYP4B1, DCHS1, DENND1B, DNAJA3,
DOK5, DPP4, DPYSL3, E2F2, EFNB2, EGR2, EHD2, EIF5A, ENC1, EPS8L1, ESR1, ESYT1, ETFB, F3, FAIM, FCER1A, FHOD3, FLNA, FLRT2, FOLR1, FOXF1, FUT8, G0S2, GABRE, GALNT6,
GBP1, GJA1, GMPR, GRP, HLA-DQA1, HOPX, HPGD, ID1, ID3, ID4, IER2, IFI16, IFITM3, IFRD2, IL13RA2, IL1R1, IL2RG, IL32, IRF1, ITGA3, ITPKB, KIF14, KLF10, KLK10, KLK11,
KLK7, KLK8, LAMA4, LAMB3, LAPTM4B, LASP1, LCP1, LMO4, LPL, LRP10, LTA4H, LYPD1, MAOB, MBNL2, MDK, MECOM, MEIS1, MEIS2, MICAL2, MLPH, MMP9, MPPED2, MPRIP, MRC2, MSRB2,
MUC16, MYH10, MYOF, NAB2, NDP, NECTIN3, NEFH, NPR3, NR2F1, NRP1, NSG1, ODC1, OSBPL10, PAFAH1B1, PAM, PAPSS2, PDGFC, PDGFD, PGC, PLEK, PLEKHM1, PLXNC1, PMM2, POLR2L, PON3,
PPBP, PPP1R13B, PRG2, PTCH1, PTGS2, PXDN, RAB20, RAB27A, RBP1, RFTN1, RHOBTB3, ROBO1, SCG5, SCGB1D2, SCGB2A1, SDC3, SEL1L3, SELENBP1, SELENOP, SEMA3A, SFTPA2, SFTPB, SIRT3, SKAP2, SLC12A8,
SLC34A2, SLC7A11, SMAD1, SNAI2, SPDEF, SPON1, SPRY1, SPRY2, SRPX2, SST, STAM, STAT6, STK10, STUB1, STXBP6, SULT1C2, SUSD4, TBC1D9, TCEAL9, TCIM, TCTN1, TENT4A, TFF2, TGFBI, TIMP1,
TM4SF1, TMEM164, TNFRSF12A, TNFRSF21, TNS3, TOX, TPM4, TRIB2, TRIM16, TRPV2, VCL, VTCN1, WNT5A, WT1, WWC3, WWTR1, YAP1, YME1L1, ZFAND5

Down-regulated or lower (245):
ACAT1, ACTA1, ACTA2, AEBP1, AGTR1, AKAP7, ALDH6A1, ANK2, ANKRD10, APOD, AQP3, ASPN, ATP1B3, BCAS1, BDH1, BPGM, CA2, CACYBP, CASQ2, CAST, CCL13, CCL5, CCL8, CCN2, CCNE2,
CCP110, CD14, CD163, CD9, CDH1, CDKN2A, CFD, CHPT1, CKM, CLCA4, CLEC11A, CLEC3B, COBL, COL14A1, COL15A1, COL9A3, COQ8A, COX5A, CRIP1, CRISP3, CRISPLD2, CRYAB, CSGALNACT1, CSTA, CTSK,
CTSV, CXCL14, CYBA, CYFIP2, DEFB1, DES, DKK1, DLD, DNAJC6, DRC9, DSC3, DSP, EEF1D, EFHD1, ENO3, ERBB3, ERVMER34-1, EVI2A, F13A1, FAM149A, FEZ1, FGF13, FGFR2, FGFR3, FGL2,
FKBP11, FXR1, FXYD2, GLDC, GLUD1, GLUL, GMDS, GNPTAB, GPX4, GRB14, GRB7, GREM1, HAT1, HERC5, HERC6, HIP1R, HMOX1, HOXC6, HSF2, HSP90AA1, HSPA2, HSPA4, HSPA6, HTATIP2, IFI6,
IFIT1, IGFBP3, IRF7, ISG15, ISG20, JAG1, KLF2, KLHL24, KLHL41, KRT13, KRT14, KRT17, KRT20, KRT5, KRT6A, KRT6B, KRT7, LACTB2, LAMA2, LDB3, LY6D, LYPD3, MAFB, MAGEA12, MAGEA3,
MAGEA6, MAGEB2, MAPK6, MFAP5, MLF1, MS4A6A, MUC4, MUC5B, MX1, MYB, MYL1, MYLK, MYOT, NGRN, NPY1R, NRN1, NT5E, NXPE3, OAS1, OAS2, OLA1, PABPC3, PBLD, PCNA, PCOLCE2,
PDE4DIP, PDGFA, PDLIM5, PDZK1, PENK, PERP, PGAP3, PHYH, PIK3CA, PIP, PLN, POLG2, POSTN, PQBP1, PROCR, PROM1, PRR4, RAB40B, RAMP1, RARRES1, RBM3, RBM34, RBM47, RCAN1, RETREG1,
RFNG, RHCG, RNASET2, RPS4Y1, RRAD, RRAGD, RSAD2, S100A14, S100A2, S100A7, S100P, SAMHD1, SATB2, SCRG1, SDC2, SDC4, SECTM1, SEMA6A, SERPINB3, SERPINB5, SERPINI1, SFN, SFRP1, SH3YL1, SHTN1,
SLC19A2, SLC1A1, SLC31A2, SLC35A2, SLC3A1, SLC6A8, SORBS3, SPINT2, SPOCK1, SPOP, SPRR1A, SPRR1B, SPRR2B, SPRR3, SQOR, STATH, STC1, STK26, SYNM, TBC1D1, TBC1D15, TBC1D31, TBL1XR1, TGIF1, THBS2,
TIMM17B, TMEM38B, TMT1A, TNFAIP6, TNNI2, TOB1, TOMM20, TOX3, TPPP3, TRIM29, TSNAX, TTN, UAP1, VCAN, WASHC4, WIF1, YBX3, ZBTB18, ZDHHC11, ZNF165

Gene set: CP-154526
